Gene list: BC-84-BQ58_0.01uM
Species: Homo sapiens
Database: Harmonizome dataset NIBR DRUG-seq U2OS MoA Box Gene Expression Profiles
Description: Dose=0.01uM, N(6)-cyclohexyl-2-O-methyladenosine, Adenosine A1 Agonists;ADORA1 agonist targeting ADORA1 (Novartis, 164305)
Link: https://pubchem.ncbi.nlm.nih.gov/compound/164305
Set type: drug perturbation
Association: gene-drug perturbation associations by differential expression of gene following drug perturbation
Measurement: gene expression by RNA-seq

Increased expression (23):
- LGALS3BP (galectin 3 binding protein)
- LGALS1 (galectin 1)
- CDC20 (cell division cycle 20)
- TIMP1 (TIMP metallopeptidase inhibitor 1)
- RPS15A (ribosomal protein S15a)
- COX8A (cytochrome c oxidase subunit 8A)
- BSG (basigin (Ok blood group))
- IMPDH2 (inosine monophosphate dehydrogenase 2)
- ATOX1 (antioxidant 1 copper chaperone)
- LMNA (lamin A/C)
- C12orf57 (chromosome 12 open reading frame 57)
- RPL18 (ribosomal protein L18)
- TBCB (tubulin folding cofactor B)
- KRT17 (keratin 17)
- SNRPA (small nuclear ribonucleoprotein polypeptide A)
- ARF6 (ARF GTPase 6)
- PKMYT1 (protein kinase, membrane associated tyrosine/threonine 1)
- SNRPB (small nuclear ribonucleoprotein polypeptides B and B1)
- TUBB4B (tubulin beta 4B class IVb)
- TPM2 (tropomyosin 2)
- NDUFA11 (NADH:ubiquinone oxidoreductase subunit A11)
- CENPM (centromere protein M)
- HSD17B10 (hydroxysteroid 17-beta dehydrogenase 10)

Decreased expression (44):
- TERF2IP (TERF2 interacting protein)
- CDK13 (cyclin dependent kinase 13)
- YWHAQ (tyrosine 3-monooxygenase/tryptophan 5-monooxygenase activation protein theta)
- PLCG1 (phospholipase C gamma 1)
- QKI (QKI, KH domain containing RNA binding)
- ERBIN (erbb2 interacting protein)
- SRSF9 (serine and arginine rich splicing factor 9)
- TPT1 (tumor protein, translationally-controlled 1)
- CLPTM1L (CLPTM1 like)
- DPYSL4 (dihydropyrimidinase like 4)
- SUOX (sulfite oxidase)
- NXPE3 (neurexophilin and PC-esterase domain family member 3)
- SRSF2 (serine and arginine rich splicing factor 2)
- ARHGEF26 (Rho guanine nucleotide exchange factor 26)
- GTF2H5 (general transcription factor IIH subunit 5)
- FRY (FRY microtubule binding protein)
- BLOC1S6 (biogenesis of lysosomal organelles complex 1 subunit 6)
- NOA1 (nitric oxide associated 1)
- MBD4 (methyl-CpG binding domain 4, DNA glycosylase)
- CENPS-CORT (CENPS-CORT readthrough)
- RBM17 (RNA binding motif protein 17)
- CNBP (CCHC-type zinc finger nucleic acid binding protein)
- ARL2BP (ARF like GTPase 2 binding protein)
- CD164 (CD164 molecule)
- EIF3L (eukaryotic translation initiation factor 3 subunit L)
- ABCD3 (ATP binding cassette subfamily D member 3)
- RRM2 (ribonucleotide reductase regulatory subunit M2)
- RPS12 (ribosomal protein S12)
- RPS27L (ribosomal protein S27 like)
- MYO10 (myosin X)
- SRSF3 (serine and arginine rich splicing factor 3)
- TPMT (thiopurine S-methyltransferase)
- B2M (beta-2-microglobulin)
- FGFR1OP2 (FGFR1 oncogene partner 2)
- ERH (ERH mRNA splicing and mitosis factor)
- GNAS (GNAS complex locus)
- SMAD2 (SMAD family member 2)
- C12orf75 (chromosome 12 open reading frame 75)
- NAMPT (nicotinamide phosphoribosyltransferase)
- AAGAB (alpha and gamma adaptin binding protein)
- STX6 (syntaxin 6)
- MKNK2 (MAPK interacting serine/threonine kinase 2)
- RPL5 (ribosomal protein L5)
- TYMS (thymidylate synthetase)
